# CPC006 NCIH596 6H-arp 101-10.0

Organism: Homo sapiens
Source: Enrichr library LINCS L1000 Chem Pert
Set type: genes differentially expressed after treatment with a drug or compound
Resource: https://clue.io/

Up-regulated or higher (110):
- ACSF2 (acyl-CoA synthetase family member 2)
- ADGRE5 (adhesion G protein-coupled receptor E5)
- ADH5 (alcohol dehydrogenase 5 (class III), chi polypeptide)
- AGL (amylo-alpha-1,6-glucosidase and 4-alpha-glucanotransferase)
- AK2 (adenylate kinase 2)
- ALDH6A1 (aldehyde dehydrogenase 6 family member A1)
- AOX1 (aldehyde oxidase 1)
- AP1M2 (adaptor related protein complex 1 subunit mu 2)
- AP2S1 (adaptor related protein complex 2 subunit sigma 1)
- APC2 (APC regulator of Wnt signaling pathway 2)
- APOE (apolipoprotein E)
- AQP1 (aquaporin 1 (Colton blood group))
- ARHGAP19 (Rho GTPase activating protein 19)
- ARHGAP22 (Rho GTPase activating protein 22)
- ARHGAP33 (Rho GTPase activating protein 33)
- ARHGAP35 (Rho GTPase activating protein 35)
- ASAP3 (ArfGAP with SH3 domain, ankyrin repeat and PH domain 3)
- ATP1A1 (ATPase Na+/K+ transporting subunit alpha 1)
- AURKA (aurora kinase A)
- BCLAF1 (BCL2 associated transcription factor 1)
- BDH2 (3-hydroxybutyrate dehydrogenase 2)
- BIRC2 (baculoviral IAP repeat containing 2)
- BTBD3 (BTB domain containing 3)
- BTD (biotinidase)
- BZW1 (basic leucine zipper and W2 domains 1)
- C19orf53 (chromosome 19 open reading frame 53)
- CACNA1G (calcium voltage-gated channel subunit alpha1 G)
- CARMIL1 (capping protein regulator and myosin 1 linker 1)
- CASC3 (CASC3 exon junction complex subunit)
- CCHCR1 (coiled-coil alpha-helical rod protein 1)
- CCNB2 (cyclin B2)
- CD44 (CD44 molecule (IN blood group))
- CDC42EP1 (CDC42 effector protein 1)
- CENPS (centromere protein S)
- CEP72 (centrosomal protein 72)
- CEP76 (centrosomal protein 76)
- CEP83 (centrosomal protein 83)
- CHRNA3 (cholinergic receptor nicotinic alpha 3 subunit)
- CIAPIN1 (cytokine induced apoptosis inhibitor 1)
- CLDN3 (claudin 3)
- CLINT1 (clathrin interactor 1)
- CNOT6 (CCR4-NOT transcription complex subunit 6)
- CPD (carboxypeptidase D)
- CPNE3 (copine 3)
- CPNE6 (copine 6)
- CPOX (coproporphyrinogen oxidase)
- CREB1 (cAMP responsive element binding protein 1)
- CRIPT (CXXC repeat containing interactor of PDZ3 domain)
- DCAF6 (DDB1 and CUL4 associated factor 6)
- DGCR11 (DiGeorge syndrome critical region gene 11)
- DLEC1 (DLEC1 cilia and flagella associated protein)
- DPY19L2P2 (DPY19L2 pseudogene 2)
- DSN1 (DSN1 component of MIS12 kinetochore complex)
- EAF2 (ELL associated factor 2)
- EN1 (engrailed homeobox 1)
- EPHA3 (EPH receptor A3)
- EPS8L2 (EPS8 signaling adaptor L2)
- ERAL1 (Era like 12S mitochondrial rRNA chaperone 1)
- ERC2 (ELKS/RAB6-interacting/CAST family member 2)
- FAIM (Fas apoptotic inhibitory molecule)
- FAM163A (family with sequence similarity 163 member A)
- FBXL6 (F-box and leucine rich repeat protein 6)
- FLJ42627 (uncharacterized LOC645644)
- GADD45B (growth arrest and DNA damage inducible beta)
- GHR (growth hormone receptor)
- GRN (granulin precursor)
- GTF2H3 (general transcription factor IIH subunit 3)
- GTF3C2 (general transcription factor IIIC subunit 2)
- GYPA (glycophorin A (MNS blood group))
- H4C4 (H4 clustered histone 4)
- HDGFL3 (HDGF like 3)
- HEMK1 (HemK methyltransferase 1, mitochondrial release factors N(5)-glutamine)
- HNRNPL (heterogeneous nuclear ribonucleoprotein L)
- HOMER2 (homer scaffold protein 2)
- HS3ST3A1 (heparan sulfate-glucosamine 3-sulfotransferase 3A1)
- HYMAI (hydatidiform mole associated and imprinted)
- IDUA (alpha-L-iduronidase)
- IGFBP1 (insulin like growth factor binding protein 1)
- INO80B (INO80 complex subunit B)
- JPT2 (Jupiter microtubule associated homolog 2)
- KAZALD1 (Kazal type serine peptidase inhibitor domain 1)
- KCNJ3 (potassium inwardly rectifying channel subfamily J member 3)
- KNG1 (kininogen 1)
- KNOP1 (lysine rich nucleolar protein 1)
- LAP3 (leucine aminopeptidase 3)
- LDAH (lipid droplet associated hydrolase)
- LDLRAP1 (low density lipoprotein receptor adaptor protein 1)
- NABP1 (nucleic acid binding protein 1)
- NRG1 (neuregulin 1)
- OSBPL7 (oxysterol binding protein like 7)
- PAX4 (paired box 4)
- PLCE1 (phospholipase C epsilon 1)
- PLXDC1 (plexin domain containing 1)
- PLXND1 (plexin D1)
- RAP1GAP (RAP1 GTPase activating protein)
- RFX1 (regulatory factor X1)
- RHOV (ras homolog family member V)
- SLC22A1 (solute carrier family 22 member 1)
- SLC38A7 (solute carrier family 38 member 7)
- STIMATE (STIM activating enhancer)
- TANK (TRAF family member associated NFKB activator)
- TLCD3A (TLC domain containing 3A)
- UBE2C (ubiquitin conjugating enzyme E2 C)
- UBQLN2 (ubiquilin 2)
- UTP14A (UTP14A small subunit processome component)
- UTP25 (UTP25 small subunit processome component)
- ZC3H7B (zinc finger CCCH-type containing 7B)
- ZNF821 (zinc finger protein 821)
- ZWILCH (zwilch kinetochore protein)
- ZWINT (ZW10 interacting kinetochore protein)

Down-regulated or lower (53):
GOLPH3, AKR1A1, ELMO1, DDR2, PLK1, OXCT1, PRUNE1, TOMM70, AKIRIN2-AS1, ALDOC, STAT5B, TP53BP2, ALPG, KRT85, ZNHIT2, HROB, APAF1, BOP1, AP3S2, FBLN2, DAXX, KEAP1, ACO2, ABCC8, TOR1AIP1,
SOS2, RB1, ABCC6, ITGB5, RNPS1, ARMH3, NRIP3, ACOX1, EGFR, SESN1, ST8SIA3, NPRL3, GTF2A1, ARHGDIA, CD3G, BCL2L10, HTR5A, AOX1, BAIAP2, ASB1, TEP1, CHM, HS3ST1, TFDP1, ARL6IP4,
RPN1, AQP9, SLCO5A1
